Gene list: RhoGDIbeta_KD_GDS2864_634_human_MDA-MB-231 breast cancer cells
Species: Homo sapiens
Database: Harmonizome dataset GEO Signatures of Differentially Expressed Genes for Gene Perturbations
Study: GDS2864
Link: http://www.ncbi.nlm.nih.gov/geo/query/acc.cgi?acc=GDS2864
Set type: gene perturbation
Association: gene-gene associations by differential expression of gene A following perturbation of gene B
Measurement: gene expression by microarray

Increased expression (282):
AADAC, ABCC2, ACBD4, ADAM15, ADNP2, ADRA2C, AHR, AKR1B1, AMBN, ANKRD13C-DT, ANKRD36B, ANPEP, ASAP2, ATP1B4, ATP5MC2, ATP8A1, BACE1, BBS10, BCCIP, BEGAIN, BEX4, BIK, BMX, BNIP1, BPNT1,
BRCC3, BTC, BTF3P11, C8B, CARD8, CAST, CBS, CCK, CCN4, CCT8L2, CD163, CD5L, CD72, CDC42EP3, CDKN2AIP, CDS2, CDYL, CENPE, CFP, CIB1, CLASRP, CLCF1, CLIC2, CLPS, CNKSR2,
COPZ1, CORIN, CPA1, CSGALNACT1, CYP39A1, CYP4A22, DAAM2, DAXX, DENND2A, DENND5B, DHX40, E2F6, EGF, ELAVL2, EPB41, EPCAM, EPHA4, EPYC, ERH, ERN1, EXOC6B, EXTL3, FBXL6, FCGR3B, FGFR3,
FNBP1, FOXJ2, FOXRED2, GABARAPL2, GABARAPL3, GAN, GAPDHS, GAS2, GC, GCM1, GET1, GFI1, GGPS1, GHR, GIPR, GLCE, GP6, GPN3, GPR18, GPR25, GRAMD2B, GRB14, GTPBP10, GYPE, H1-6,
H2AZ1, H4C1, H4C4, HBBP1, HCN4, HCRTR1, HNRNPA3P1, HOXA5, HOXB2, HOXB3, HPCAL4, HRH4, HSD17B3, HTR5A, ID2B, IGH, IGLV3-19, IPO7, ITPR2, IVL, JCAD, KCNA6, KCNQ4, KIT, KLHL25,
KLRC4, KPNA5, KPNA6, KRT14, KRT15, KRT20, KRT35, KRT6A, KRT75, LAG3, LCN2, LECT2, LILRA4, LILRB4, LIMS3, LIN7B, LOC1720, LOC51145, LOC57399, LPO, LRRC36, LRRTM2, LYZ, MAGEA4, MAPK7,
MARCHF1, MARCHF3, MAS1, MDM4, MMP10, MOSPD2, MRPS30, MRTO4, MS4A2, MSX1, MTPAP, MVK, NACA2, NCAM2, NFE2L1, NIBAN1, NID2, NKX2-8, NKX6-1, NME7, NPC1L1, NPRL2, NR5A1, NR5A2, NSMCE4A,
NUDT6, NUP62CL, NXF3, ONECUT1, PADI3, PANX1, PATJ, PAX7, PCGF2, PCNA, PDE9A, PDK2, PEX10, PFKFB1, PFKM, PIGG, PLA2R1, PLCL1, PLPPR1, PLSCR4, PMS2P3, PNOC, POF1B, POLA1, PPP1R3A,
PPP2R5D, PRDM16, PREP, PRPS1, PRSS21, PSEN2, PSMC5, PSMD13, PTBP1, QSOX1, RAD50, RAP1A, RASGRP3, RELA, RIGI, RNASE6, RNF17, RNF32, RO60, ROCK1, SAP18, SCG2, SCNN1G, SEMA3E, SEPTIN10,
SETD6, SETMAR, SFRP5, SH3BP1, SKI, SLC1A6, SLC22A1, SLC30A10, SLC3A2, SLC5A2, SNX16, SPN, SRRT, SRSF5, STEAP3, STMN3, SULT1E1, SYCP1, TAS2R10, TDO2, TDRD12, TENT5C, TFCP2, TFE3, TGFB1I1,
THNSL2, THRB, TMEM51, TMEM59, TOP1, TPCN1, TRDV3, TRIM9, TRIP10, TSPAN31, TUG1, TYRP1, UBE2D3, UBE2Z, UBL5, UGGT1, UGT2A3, UGT2B17, UPK1A, VPS13D, VRK2, WRNIP1, WWC3, ZBTB10, ZBTB11,
ZBTB44, ZFHX2, ZNF207, ZNF423, ZNF674, ZNF695, ZNF80

Decreased expression (181):
ADAMTS9, SLC61A1, DDX43, TRIB3, CRTAM, PPM1E, ZEB2, CEP72, NDUFB7, OLA1, CSE1L, H2AC17, OR2H2, DNAJC2, GRPR, TIMP3, GREM2, SKAP1, FGF7, PDP1, KCNA1, TM7SF3, CD151, IL10RA, HSBP1,
CD53, HMGN4, ZNF81, SVIL, NAMPT, CCDC121, MN1, OAT, MMACHC, PITX2, PAH, RRAS, MPZL1, ATP8B4, GLRA1, USP4, MAX, RRBP1, GTF2F2, DIAPH1, CSAD, ATP6AP1, FTSJ3, RAC1, DLG3,
RYR3, RBM34, RIPOR1, MCPH1, SLC25A40, SPG21, SF3A1, CD69, VEZT, TBC1D10B, BTAF1, LMNA, NR2E1, SETD4, OSR2, MAP3K20, ST6GAL1, AKR1C4, HNRNPH2, NPY6RP, PBLD, MTMR11, PDXK, HOXC11, TAGLN2,
CROT, ADORA3, HPGDS, RAB21, SERPINB4, B4GALNT1, GPBP1L1, KRT18, FPR3, MLN, DRC8, SNUPN, HHLA2, FXYD7, RPS16, PPP6R3, NPY5R, RPA4, SREBF2, INSL5, TM9SF2, KEL, F9, DNAJA1, SF3B1,
KPNA2, BCL2A1, LGALS3, USP48, FABP5, CHST12, CENPS, CLEC4E, IL33, TGFB3, RELB, OPRK1, ATP8B2, SEMA3B, RPL18, SMR3A, SIM1, SH3TC2, RASL10A, METTL1, CEP164, LONP1, VAMP2, SLC30A9, SRPX,
PKP3, ZBTB3, BHMT, ZNF571, ADIPOQ, KRT9, ZSCAN16, VARS1, TIMM13, COL6A2, CTSB, SYNPO2L, FXR1, PTPRR, NOL8, RFNG, ZNF365, AGBL2, ANO3, FBXO24, UBE3B, GML, STON1, IGSF6, CLDN14,
MIA, CYP7A1, CEP43, B2M, AKR1C3, UBB, GPR176, SLC35F5, TPM3, ZBTB20, UST, OSBPL2, SPCS1, ARHGDIB, ACP1, ERAP2, ATP6V1E1, ANKHD1, PPARA, CRB1, COX6C, DPPA4, ROBO1, BMI1, TXNL4B,
CEBPB, PCYOX1L, ARPC1A, NDUFS4, CYSLTR1, CAPRIN2
